AA-36-YV45_0.1uM
Homo sapiens, Harmonizome dataset NIBR DRUG-seq U2OS MoA Box Gene Expression Profiles

Dose=0.1uM, 5-Nitrosalicylaldehyde, Glucose-6-phosphatase Inhibitors targeting G6PC (Novartis, 66808)

Link: https://pubchem.ncbi.nlm.nih.gov/compound/66808
Set type: drug perturbation
Association: gene-drug perturbation associations by differential expression of gene following drug perturbation
Measurement: gene expression by RNA-seq

Decreased expression (1):
- RPS7 (ribosomal protein S7)
